Gene set: BRD-K02708799_GSK-1059615_HA1E_24_h_3.33_um
Species: Homo sapiens
Database: Harmonizome dataset LINCS L1000 CMAP Signatures of Differentially Expressed Genes for Small Molecules
Set type: small molecule perturbation
Association: gene-small molecule associations by differential expression of gene following small molecule perturbation
Measurement: gene expression by L1000 assay

Increased expression (226):
STK10, MAN2A1, GRIA2, MMP9, HOPX, AMIGO2, RALGDS, CES1, CLEC2B, DACH1, PDP1, SLC35E2B, DPYD, ADCY1, MFAP2, NONO, CPS1, FAXDC2, CPT1A, H1-0, PBX1, GLUL, GADD45B, DDB2, PHIP,
PLXND1, ARHGAP32, DCN, ANK3, ATP9A, RABGAP1L, XIST, GDI1, VAT1, SYT1, ADGRF5, SFTPA2, TNNT1, TMEM204, DDIT3, IGBP1, TNFSF10, VCAN, CYTH1, LGALS3, GSN, APLP2, TXNIP, CTBP1, CD99,
CD55, HBB, TPP1, TMSB15A, VNN1, FOXG1, CDK5RAP3, CCNG2, ITGB4, SFTPC, RGS17, DEPP1, ARMCX1, AGR2, KLHL23, MCTP1, DOCK9, GDF15, ZNF277, LDLRAD4, CDCA4, PROM1, PLXNC1, SOX4, YME1L1,
SKAP2, IGF2BP3, SLC35G2, COL5A2, PPP1CB, CALML5, HSD17B2, GREM1, ETV1, HOXD1, CDC50B, EZH1, ITGBL1, LIG1, IRS2, RBM3, AHNAK2, EGR1, COL10A1, ZBTB18, PIGB, CP, SLC25A14, C4BPA, PHF3,
MANSC1, MEG3, FEZ2, FOXN3, CHN1, USP1, MEGF9, GUSB, SLC6A15, HOXA5, GNB5, GRAMD1C, P4HTM, CTDSPL, F2R, LINC00342, GSDMB, CA11, LIMS1, MLPH, PNKP, INSR, PARP6, ASPN, SCAF11,
CXADR, RPS6KA2, C14orf132, DSP, NRGN, CD44, HEBP1, GPR37, FTH1, CAMK2N1, TBC1D8, MAP4K4, HOOK2, SULF1, FLRT2, PLSCR4, STON1, SFRP4, PPBP, CCNI, MZT2A, OLFM1, FBN1, EIF4B, HES1,
PF4, GALC, JUP, CDK19, WEE1, ZBTB35, LAMA4, RPS27L, RTN1, MTA1, PEG10, TM4SF4, CEACAM6, N4BP2L2, H2BC8, N4BP2L1, CLDN18, RPS6KA5, THBS4, CDKN1A, COL3A1, CAMLG, TYROBP, HSD17B11, SPRED2,
LETMD1, SLC34A2, SULT1A1, SAT1, SLC25A6, F2RL1, ATP5MC2, ABCA1, EDN1, DUSP6, ACTA2, FOXO4, SLC5A6, QARS, SWAP70, ANXA1, DUSP4, FAP, WDTC1, ABR, KYNU, C2CD5, CCP110, MUM1, TTC3,
LMO2, NELL2, 1060P11.3, SLC75A1, MPDZ, AREG, HOXC6, CHI3L1, TGFB1I1, SYNE2, STX1A, MAFB, ASMTL, HDAC6, SERPINF1, POSTN, KCNN4, AKR1C3, INSM1, WDR13, TIMP3, LOC100272216, A2M, GAB2, FLNB,
NOP53

Decreased expression (329):
ITIH5, COXFA4L2, DLK1, ARHGAP29, FAM216A, PALLD, TGFBR2, IGFBP4, CKAP4, NTRK2, KCNMA1, CHI3L2, MAF, SLC7A5, TRIM29, NFKBIA, FABP5, JPT1, RPL26L1, HAPLN1, TACSTD2, CXCL5, INSIG1, ESR1, TPD52L1,
IGFBP2, NID2, PCP4, TSPYL5, MYH11, OLFM4, S100A2, PLOD2, GALNT2, COL9A3, SCARB1, S100A11, IL6ST, PAX8, GLIPR1, PDIA6, KCNJ16, PKM, SLC26A2, TXNDC9, IGFBP3, PRKCA, FNDC3B, NDN, MAL,
MFSD1, NFIL3, KRT6B, S100A10, AQP3, RGS5, P4HA1, NEFL, STC2, CXCL1, GCLM, ADH5, AKAP12, SERPINB4, ACTG2, S100A8, ALOX5, ASS1, CCDC86, CD47, DHCR7, JCHAIN, IGFBP5, PAGE4, SLC2A1,
MUC5B, PRSS2, SPRR1B, TFF1, BACE2, BHLHE41, CD59, SRPRB, SLC2A6, DES, IGKC, KANK1, CRISPLD2, PGM1, WNT5A, TNFAIP3, CYTL1, CTSZ, FHL1, TMED2, MARS1, BAX, SPINK5, HSPA6, RNASET2,
SCD, KLF4, SLC39A14, DLD, FABP1, PPIC, PSMB8, GPX3, ICAM1, KLK11, EGLN3, DDIT4, LCN2, TCTN1, ALDOA, COTL1, TFRC, LAMC1, KDM4B, S100A1, SDC4, DNAJB6, HMGCS1, S100A7, SELENOT,
CCNA2, PTGDS, EPHA3, SKIC8, PLAT, ADAMTS1, KLK10, TOX3, IDI1, TAGLN2, NRN1, ACSL3, SCRG1, IL32, TMEM100, SERPINE2, NRIP1, KRT5, TMEM47, SERPINA3, IGKV1-5, CDH6, NPR3, PGK1, LGALS3BP,
LEF1, HSPB8, PI3, RFK, SDC2, PEA15, CA12, SFRP1, CLN5, UCHL3, KRT18, TFF3, SELENBP1, CD58, P3H2, LOXL1, MSLN, PACSIN2, YIF1A, PDLIM4, MALL, LOC100505650, FABP7, CAV2, CDH2,
RRS1, IGFBP6, CCL2, TMEM45A, ENO1, HK1, TM4SF1, ABL1, SERPINA1, MUC16, NEDD9, KRT4, KRT14, CAV1, SLC16A3, LY6D, CRYAB, KAZN, DHCR24, TNFRSF12A, DHRS2, IGF1, S100A9, PPP1R3C, CREB1,
BNIP3, LDLR, CXCL12, IGL, WFDC2, CD24, GYG1, TBC1D4, EGF, TJP2, CCL20, KRT23, BAG2, DNAJB1, SPRR1A, PFN2, KRT13, RHOB, PEG3, C3, ITM2A, GSTM3, CD14, EIF5A, TMED10,
KCNJ15, CADM1, CXCL6, CXCL8, LIPG, TBX3, RBPMS, CYCS, CRELD2, CLCA1, CSRP1, ZIC1, CFD, MMP12, RCAN1, RDH11, FADS2, COL1A2, BASP1, ADM, CPVL, VCAM1, GGH, CX3CR1, FOLR1,
SCUBE2, STC1, LMO4, CETN2, AMD1, PCOLCE2, ATP1B1, ATP5MC1, MAOB, COL6A2, DEFB1, PLA2G2A, COX11, SSR1, OAT, CYP51A1, XBP1, IPO13, NDRG1, AK4, UCHL1, SLC4A4, LGMN, ID4, RCN1,
TPM1, SERPINB3, G3BP1, CLU, TNC, FAM162A, P4HA2, ADD3, ODC1, ACAT2, SPARC, STAT1, SRGN, QPRT, CXCL14, ANXA7, RSU1, SERPINA5, COL6A1, GALNT14, MATN2, PGAM1, TNFRSF11B, RAB5C, GPC3,
SC5D, RAB11FIP1, S100P, MLEC, NAT1, LAPTM4B, BPNT2, FOSL2, PRDX4, MSMO1, LTF, CHST15, SLC1A1, HIGD1A, SOD2, GBP1, SLC47A1, IGHM, FGFBP1, PNP, ID3, CHSY1, CNN3, PDZK1, PLPP3,
SORD, ITGA6, NOTCH2, CFB
